Set: HttQ74 Changed Genes After 5 D Of Induction In PC12 Cells GSE10581
Species: Homo sapiens
Database: Enrichr library HDSigDB Human 2021
Study: GSE10581
Set type: gene signatures collected for Huntington's disease research
Resource: https://www.hdinhd.org/

Genes (591):
A3GALT2 ABCA7 ABHD14B ACOX1 ACSL3 ACY1 ADAM17 ADHFE1 AFAP1 AGO2 AJUBA AK4 AK4P3 ALK AMT ANAPC5 ANKRD9 ANO10 ANO6 AP1G2 APEX2 APOBEC3B APOBEC3D APOBEC3F APOBEC3G
APOBEC3H APOC2 ARFGAP1 ARHGAP18 ARHGEF3 ARPC3 ARPP19 ASL ATP5F1D ATP6V1G2 ATRIP ATRNL1 AURKA AXIN2 AZIN2 BAG2 BAHD1 BCAR3 BCAT2 BCDIN3D BCL2L1 BDH1 BEGAIN BLCAP BMF
BMP1 BMP4 C1QTNF4 C9 CAMK2N1 CAMTA1 CBX6 CCDC14 CCDC51 CCDC61 CCL2 CDC20 CDC26 CDK18 CDK6 CDKL3 CERK CES2 CFAP61 CHAF1B CHAT CHEK2 CHI3L1 CHRNB1 CIB1
CISD3 CKLF CLMN CLN6 CLPB COA3 COA8 COMMD9 CORO2A CORO2B CPOX CRIPT CRK CRYBA2 CS CSGALNACT1 CSRP1 CSRP2 CTC1 CTRL CX3CL1 CXXC1 CYB5R4 CYP20A1 CYP2D6
CYP2D7 DARS2 DBNDD2 DDT DDTL DESI1 DGKA DGKH DHCR7 DHX58 DIO1 DISP2 DISP3 DLD DNAAF5 DNAJC14 DNAJC24 DNPEP DOK4 DPAGT1 DPP6 DPP9 DRC12 DRC2 DRG1
DSP DTX3 DUOX2 DUSP22 ECHS1 EEF1B2 EEF2 EFNA2 EFNB3 EGF EGLN1 EIF3D EIF3F EIF3H EML3 EMP3 ENGASE EPS8L2 ERCC1 ETFB ETS2 ETV2 EXOSC9 EZR FAM163A
FANCE FBXO22 FDFT1 FDXR FEV FEZF2 FHL3 FN3K FURIN G3BP2 GAB2 GAB4 GADD45A GALE GAS2L3 GCLC GMEB1 GMFG GMPR GNB5 GNL2 GNPAT GOLGA5 GPHA2 GPKOW
GPR139 GPX8 GRIA2 GRK4 GSE1 H2BC5 HADH HAND1 HEATR5A HID1 HLA-DMB HLA-DOA HM13 HMGA1 HNRNPAB HNRNPDL HOMER2 HOXA11 HOXB5 HOXC6 HP HPR HPS1 HSPB6 HTRA4
HUNK IFI44L IFNA1 IFNA10 IFNA13 IFNA14 IFNA16 IFNA17 IFNA2 IFNA21 IFNA4 IFNA5 IFNA6 IFNA7 IFNA8 IFRD2 IFT27 IGBP1 IGBP1C IGF2 IGFBP6 IKBKB IL10RB IL31RA IMP4
ING2 INHBA INSL3 IRF2BPL IRF9 IRS2 ISYNA1 IVD IWS1 JAKMIP2 JUN KCNC1 KCNC3 KCND3 KCNG2 KCNK1 KCTD14 KCTD16 KDM6B KIAA1755 KLF6 KLHDC8B KLHL42 KRT7 LAD1
LARGE1 LBX2 LDHA LDHB LENEP LEO1 LRP1 LRWD1 LSG1 LTA4H LTB LTK LYPLA2 MAD2L1BP MAD2L2 MAEA MAGED2 MAGI3 MAGIX MAPK3 MBD1 MCUB MDC1 MEGF10 MEGF11
METRNL MFGE8 MFSD2A MGMT MGST3 MIX23 MKI67 MKS1 MLPH MPDU1 MPST MPZL1 MRPL48 MRPL58 MRPL9 MRPS15 MS4A6A MS4A6E MT3 MTIF2 MVD MYL9 NAALAD2 NAALADL2 NDUFAF6
NDUFB8 NDUFS8 NEFM NEGR1 NEXN NFATC2IP NIM1K NIPSNAP3A NIPSNAP3B NLRP1 NME3 NME6 NNMT NOTUM NOXA1 NPPB NPRL2 NQO1 NR2C1 NRARP NSF NSG1 NSMCE1 NTAQ1 NUDT7
NUP42 OCM OCM2 OGDH OGFOD3 OGN OLFM1 OLFML3 ONECUT1 OPA1 OR5W2 ORAI1 OSBPL11 OSGIN1 PABPC4 PBXIP1 PCBP3 PCGF2 PCNX1 PCYT2 PDE4B PDE7B PDIA2 PDP1 PEDS1
PEDS1-UBE2V1 PELO PER1 PEX5L PFKFB4 PFKL PIGL PIN1 PIR PITHD1 PKIG PLCD1 PLCL1 PLEKHH1 PLOD3 PLXNB1 PMM2 PNKP POGK POLB POMGNT2 PPM1L PPP2R2B PPRC1 PRAF2
PRDM7 PRDM9 PRICKLE3 PRKAR2A PRKCI PRKD2 PRORP PRPF40B PRPSAP1 PRRC1 PSMB8 PTBP3 PTGER4 PTPRU PTRH2 PUM3 PUSL1 QDPR RAB13 RAB15 RAB37 RACGAP1 RAE1 RANGRF RASD2
RCBTB2 RDM1 REC8 REPS1 RERG RGL2 RGL3 RGS2 RGS9 RINT1 RMI1 RNF125 RPH3AL RPL13A RPL15 RPL18 RPL21 RPL24 RPL6 RPS10 RPS15 RPS16 RRAD RRAS2 RRP1B
RSPH1 RSPH9 RTN2 S100A13 S100A6 S1PR5 SAMM50 SASS6 SBF2 SCTR SEC24A SEC24D SEMA4D SERINC5 SERPINB6 SEZ6L2 SGK1 SGPL1 SH3BGR SH3GLB2 SH3RF1 SHB SHC1 SHISAL1 SIRPA
SIRPB1 SIRPG SLAMF9 SLC11A2 SLC16A1 SLC18A1 SLC25A30 SLC25A38 SLC28A2 SLC37A1 SLC38A6 SLC39A6 SLC5A9 SLC66A2 SLC8B1 SLC9B1 SLFNL1 SLX1A SLX1B SMAD4 SMAGP SMARCAL1 SMOX SNAP91 SNCG
SNTB1 SNX18 SPECC1L SPICE1 SPOUT1 SPTBN4 SRP68 SRPK1 SRRM1 SSBP4 SSR4 STARD3NL STARD4 STX1B SULT2B1 SUOX SUSD1 SYP TAGLN2 TALDO1 TAPBPL TAS2R13 TBCB TBCD TDRD5
TDRD9 TEAD2 TEAD3 TEC TEF TEKT2 TEP1 TESC TFPI TGFB1 THOC6 THRA TIAM2 TIMELESS TIMP1 TLCD3B TLE4 TM7SF2 TMCC3 TMEM11 TMEM150A TMEM161A TMEM43 TMEM64 TMEM74
TMPRSS7 TNNC2 TP53I11 TP53INP2 TPBG TPM1 TRIM46 TRIM54 TRMT6 TRPM4 TRPV2 TSHZ3 TSNAX TSPAN1 TTC12 TTF2 TUFT1 UBA3 UBC UBE2L6 UBE2Q2 UMODL1 UNC13C UQCRFS1 UQCRFS1P1
UROD USP2 USP39 VAMP5 VAPB VGLL4 VILL VPS16 VTCN1 WDR27 WDR5B WFDC1 WIPI1 WSB2 XKR7 XPNPEP1 XPNPEP2 XRCC5 XYLT2 YBX1 YIF1B ZBTB14 ZDHHC7 ZEB1 ZFAND2A
ZFAND2B ZFAND6 ZHX2 ZMAT2 ZMAT5 ZMYND10 ZNF202 ZNF219 ZNF436 ZNF496 ZNF511 ZNF512 ZNF580 ZNF593 ZNHIT1 ZPBP2
